# CPC006 HEPG2 6H-ingenol 3, 20-dibenzoate-10.0

Organism: Homo sapiens
Source: Enrichr library LINCS L1000 Chem Pert
Set type: genes differentially expressed after treatment with a drug or compound
Resource: https://clue.io/

Up-regulated or higher (152):
AASS, ACTG1, ACTL8, ADCYAP1, AGO2, ANP32A, ANXA11, APOE, ARHGAP28, ARHGEF2, ARHGEF3, ARID5B, ATF4, ATP11A, ATP2B1, ATP6V0C, ATRAID, ATXN10, ATXN2L, B4GALT4, BAHCC1, BCL10, BCL11B, BCL7A, BCR,
BGN, BLVRB, C1QA, C1QB, CA4, CAB39, CACFD1, CACNB1, CACNG4, CACNG5, CARMIL1, CBX3, CCDC22, CCHCR1, CCL5, CCND1, CCR9, CD244, CDC20, CDC40, CEP131, CEP72, CEP85, CERS4, CETN2,
CFH, CHMP1B, CHRNA9, CHST3, CLCNKB, CLDN7, CLEC4M, CLN8, CLTB, CNPY2, CNTNAP2, CORIN, CROCC, CST8, CUL4B, DHRS7, DKK3, DLEC1, DMD, DNAH6, DNAI2, DPM2, DPYSL3, DSP, EHMT1,
EIF3M, EIF4E, EIF4EBP2, ELK4, EML4, EPB41L2, EPB41L3, ERAP1, ERLIN1, FAIM, FAM13A, FAM149B1, FDFT1, FGF20, FGF5, FOXF1, GBX2, GINS4, GMCL1, GOLGA1, GPAA1, GTF2H2B, HAGH, HAS1, HDAC6,
HEBP1, HERPUD1, HGD, HLTF, HNF4G, HNRNPA3, HNRNPM, HOXA1, HTR5A, IKBKB, IKBKE, JPT2, KCTD5, KIF5C, LAP3, LDB3, LEPR, LILRB3, LMCD1, NUSAP1, PC, PPARG, PRKAG2, PRKAR1A, PRKAR1B,
RAC2, RAD51C, RAP1GAP, REEP5, RFC2, RNMT, SGF29, SH3BP5, SLC14A2, SLC5A6, SPAG7, ST8SIA3, STX1A, SYK, SYNGR3, TAF4, TBC1D9B, TP53, UTP14A, VGLL4, YJU2, ZNF783, ZNF787, ZNF79, ZNHIT2,
ZNHIT3, ZNHIT6

Down-regulated or lower (58):
AGER, ALDH9A1, ALDOA, ANKRD12, AP3S2, BIRC3, BLMH, CASKIN2, CD81, CLEC1B, CLN3, COPB2, COPS7B, COPS8, CRYZ, CYP2A7P1, CYP2E1, DDB2, DDX47, DLGAP2, DNAJC4, DPT, EBP, ECPAS, EIF1,
EP300, EPS8L1, EVA1B, FZD9, FZR1, GINS3, GNG5, GZMK, HUNK, HUS1, ICAM3, IFT122, IGFBP1, IKBKE, ISL1, JMJD7, KIAA0319L, KRT31, LHFPL6, LRFN4, NAV2, NPHS1, NPHS2, P2RY2, PKLR,
PPP2R5D, PSG1, RNASEH2A, SERPINB3, SLC29A1, SRC, TCF20, TMEM109
